Increased/decreased resistance to virus in Calu-3, Virus: SARS-CoV-2 (B.1.1.7 Alpha variant) 0.02 MOI
Homo sapiens, BioGRID ORCS

A genome-wide CRISPR knockout screen was carried out in human Calu-3 cells exposed to the SARS-CoV-2 coronavirus to identify enriched proviral gene hits (positive scores) and depleted antiviral gene hits (negative scores). This screen identifies host factors important for the SARS-CoV-2 B.1.1.7 Alpha variant.

Cells: Calu-3 (Lung Adenocarcinoma Cell Line)
Setup: Virus Exposure, 9 Days, Virus: SARS-CoV-2 (B.1.1.7 Alpha variant) 0.02 MOI
Phenotype: response to virus
Library: Brunello (human) (CRISPRn, knockout, Cas9)
Format: Pool, positive and negative selection
Genes scored: 19114
Analysis: MaGeCK
Study: Israeli M (2022), PMID 35469023

Hits (20):
- SETDB1 (SET domain bifurcated histone lysine methyltransferase 1): Log2FC 1.49
- KREMEN2 (kringle containing transmembrane protein 2): Log2FC 1.42
- ACE2 (angiotensin converting enzyme 2): Log2FC 1.42
- ARIH2 (ariadne RBR E3 ubiquitin protein ligase 2): Log2FC 1.22
- IRF6 (interferon regulatory factor 6): Log2FC 1.16
- ROCK2 (Rho associated coiled-coil containing protein kinase 2): Log2FC 1.15
- GATA6 (GATA binding protein 6): Log2FC 1.13
- CNIH1 (cornichon family member 1): Log2FC 1.1
- CYSLTR1 (cysteinyl leukotriene receptor 1): Log2FC 1
- EFHB (EF-hand domain family member B): Log2FC 0.997
- MGA (MAX dimerization protein MGA): Log2FC 0.994
- AP1G1 (adaptor related protein complex 1 subunit gamma 1): Log2FC 0.9
- CHMP2B (charged multivesicular body protein 2B): Log2FC 0.202
- PTMS (parathymosin): Log2FC -0.0531
- MMP23B (matrix metallopeptidase 23B): Log2FC -0.216
- STX4 (syntaxin 4): Log2FC -1.15
- RER1 (retention in endoplasmic reticulum sorting receptor 1): Log2FC -1.25
- WBP11 (WW domain binding protein 11): Log2FC -1.77
- HUS1 (HUS1 checkpoint clamp component): Log2FC -2.08
- LARS2 (leucyl-tRNA synthetase 2, mitochondrial): Log2FC -3.85
